# TADA1

Organism: Homo sapiens
Source: Enrichr library LINCS L1000 CRISPR KO Consensus Sigs
Set type: genes differentially expressed after knockdown, knockout, mutation or overexpression of the named gene
Resource: https://maayanlab.cloud/sigcom-lincs/#/Download

Up-regulated or higher (243):
NAP1L3, VWA8, CYBRD1, BTN3A2, DPYD, SRGN, SMARCA2, IL13RA2, OGN, TNFAIP3, IRAK3, VCAN, KLRB1, OGFOD3, PBX1, TSPYL5, NCKAP1L, FXYD5, ANXA3, MAGED2, RELB, ARMCX1, ARHGAP6, ITM2A, SLC39A14,
VLDLR, ALDH9A1, ADO, OAS1, HCLS1, GIMAP6, PLAUR, ATP6V0E2, CCNG1, TNFSF4, PEX12, CHI3L2, NFKBIE, ALOX5, FAM111A, GALNT3, NOTCH2, HERC6, IFI44L, LAMC1, SRPX, PDGFC, LCP1, BCHE, PNMA8A,
GPRASP1, LRRN3, CD70, KRT81, SSX1, PTX3, XAF1, DMD, CYP1B1, IKZF1, NAV3, HERC5, RGS4, MOXD1, RAD23B, TCN1, PRKACB, PFKP, GOLM1, CXCL10, CCR7, STAT5A, STAT4, FHIT, TMED3,
MYH10, GALNT7, STK38L, ALCAM, NACC2, MSRB2, IFI44, GYPC, ISG15, EGR3, GALNT12, ACTG2, IL2RG, SLC7A1, CD53, ATP8A1, HACD1, TFF1, RUNX3, OAS2, COL4A5, PCP4, SIDT2, ZEB2, NMT2,
OPTN, BST2, IL2RB, PSMB9, MLH1, CPQ, SLC43A3, LPIN1, ACP2, WIPF1, ANO10, LTF, MFAP5, SORL1, ENTPD1, NIPSNAP2, ZCCHC24, PIP4K2A, SLC24A3, LMO4, MMP7, RARRES1, AMPH, KCNN4, SOX11,
COCH, ZFPM2, GBP2, GCH1, ITK, ADGRE1, BEX3, PAK1, CD48, SFRP1, EXTL2, SESN1, GFPT2, TCEAL2, HLA-DRB1, IQGAP2, PER3, SUCO, OXTR, LAPTM4B, SPART, DLK1, TLE4, PDZRN3, THYN1,
CD3E, NME4, ERAP2, APOBEC3B, MT1G, CD247, DMXL2, HLF, ACTN1, KCNJ16, PIK3CD, IFI16, USP18, PLAC8, PIP5K1B, IKBKE, CXCL12, NCAM1, TNIK, SLC19A2, RTN1, ARHGAP15, GNAS, CHRDL1, SAMHD1,
SP110, CHST2, TMEM255A, WT1, SELL, DDX60, SERPINA3, ARMCX2, BNIP3, CASP10, NMI, PDE8B, LY75, ALDH1A1, TARP, SYNGR3, CSGALNACT1, ENO2, HLA-DPB1, CSRP1, GSPT2, CNN1, GIMAP4, KCNMB1, SEMA3C,
MAGEA6, PTGER4, TMX4, VEGFC, TMEM158, CAPN6, AKAP12, SASH3, BTN3A3, IFIH1, TGM2, PRAME, NELL2, AKT3, MAGEA3, TSPAN8, STAT1, RNF144A, CPVL, CHST11, ADA2, EGR2, ELK3, FEZ1, SAMSN1,
IL32, MAGED1, GLOD4, ARMCX6, TIMM9, SNCA, GALC, MAGEA12, CCL5, GBP1, GPR171, SYNM, SVIL, GPRC5B, SMARCA1, MBNL1, DUOX2, PRKCA

Down-regulated or lower (247):
ABCD3, ABHD17B, ACAT2, ACKR3, ADGRF5, ADIRF, ADM, AGAP1, AKR1C1, AKR1C2, AKR1C3, ALDH3A2, AMBP, AMOTL2, ANGPTL2, APOA2, AQP3, ARHGAP35, ARPP19, ASS1, ATP8B1, AUTS2, BEX1, BHMT, BHMT2,
BPHL, BTG1, C4BPA, CA12, CA2, CALML3, CASP2, CCNG2, CD58, CD9, CEACAM5, CEACAM6, CGA, CHP1, CHST15, CITED2, CLCA4, CLDN3, CLDN4, CLEC3B, CNIH4, COXFA4L2, CRABP2, CRCT1, CRIP1,
CRIP2, CRK, CSNK1A1, CSTA, CTBP2, CTSD, CXADR, CXCL14, CYB5A, DAB2, DDC, DEF8, DSP, DSTN, DUSP1, DUSP11, ECM1, EFHD1, EFNA1, EGLN3, EIF2S3, ELN, EMP1, EMP2, ENPP2,
EPAS1, EPS8L2, ERBB3, ESRP2, ETS2, EVA1B, EXPH5, EZR, FBLN2, FBXW12, FERMT1, FGFR3, FRS2, FXYD2, GAPDH, GAREM1, GBA3, GJA1, GLTP, GLUL, GPX2, GPX4, GRB7, GRK2, GSTA1,
GTF2H3, GTPBP3, HAUS2, HELLS, HILPDA, HIP1, HMGB3, HOPX, HSPA1A, HSPB8, ID2, ID3, IMPA2, INSM1, IPO13, IVL, JAG2, JUP, KCNJ15, KHDRBS3, KLF5, KLF6, KLK10, KLK7, KRT13,
KRT14, KRT16, KRT23, KRT5, KRT6A, KRT6B, LITAF, LPCAT1, LYPD3, LYPLA1, MAP7, MAPK13, MMP3, MRPL13, MTCL1, MYCBP, MYO1B, NCK1, NDRG1, NOTCH1, NOTCH3, NPEPL1, NPIPB3, NPR3, NUTF2,
NVL, OPHN1, PAPSS2, PCK1, PDLIM1, PDZK1, PELI1, PERP, PKP2, PLEKHM1, POLR2J2, PPL, PPP1R14B, PRODH, PRR11, PTK2B, PTP4A3, PTPN13, RAB25, RAPGEF5, RARRES2, RBBP4, REL, RGCC, RHCG,
RHOB, RIDA, RIPK4, RNF128, RNF44, RTN2, RTN4, S100A14, S100A2, S100A4, S100A8, S100A9, SCAF11, SCD, SCGB1D2, SCGB2A1, SCGB2A2, SCGN, SCNN1A, SDC1, SEMA3F, SERPINB1, SERPINB2, SERPINB5, SFN,
SH3YL1, SIK1, SKAP2, SLC16A6, SLC27A2, SLC38A1, SLC6A3, SOWAHC, SPINK1, SPINK5, SPP1, SPRR1A, SPRR1B, SPRR2B, SPRR3, SRSF10, STX3, SWAP70, TAOK1, TBL1XR1, TIMP3, TM4SF1, TMBIM4, TMEM14A, TMEM176B,
TNNT1, TOX3, TP53, TPM4, TPSAB1, TRAPPC2L, TRIM29, TSPAN12, TTC39A, TXN, UBE2G2, VAMP8, VTN, WSB1, YBX3, YWHAE, ZDHHC11, ZKSCAN1, ZNF160, ZNF611, ZNF665, ZNF721
